Organism: Rattus norvegicus
Source: Enrichr library DrugMatrix
Set type: genes differentially expressed in rat or human cells and tissues after a compound
Resource: https://ntp.niehs.nih.gov/drugmatrix/

Up-regulated or higher (327):
Selenof, Nme1, Gpx3, Abhd8, Hspa5, Ndel1, Prelid1, Nfe2l2, Lyz2, Ccn2, Clk4, Col6a3, Pcbp1, Pc, Fhl1, Cyp51, Myh9, Gstp1, LOC302085, Trpm7, Slc38a2, Atp5f1a, Vmp1, Fbln5, Eif2s1,
Nlgn2, Prkci, Cryz, Sult1c2a, Tmed10, Glod5, Rhoc, Ppcs, Pecr, Sephs2, Abcb6, Ppp2ca, Brk1, UGT1A6, Cdh1, Dio1, Chd1l, Hypk, Usp40, Fem1b, Slc20a1, Enpep, Rapgef5, Klc4, Rbbp7,
Spag9, Gal, Aspa, Btg2, Slc22a1, Dpyd, Tmed9, Psmb7, Prdx1, Sctr, Etf1, Gchfr, Sertad1, C10h5orf15, Herpud1, Slc25a33, Rab11fip5, Mag, Atp1b1, F3, Selenop, Fth1, Tuba1b, Hadh, Stradb,
Rasl10b, Dstn, Gnpnat1, Mpdu1, Cryab, Oplah, Hdip1, Khk, Zfp36l2, Xpo1, Asic3, Jmjd1c, Itprid2, Lmcd1, Card19, Nat8f3, Pld2, Sdcbp, Irak2, C1qa, Ciao2a, Acadl, Pnp, Scn4a, Ctsl,
Gda, Dync1i2, Rin2, Atp5mc1, Tmem205, Rps8, Ndufv2, Psmb4, Bsg, Rpl39, Egf, Fgf9, Ammecr1l, Rab11a, Dus1l, Cxcl10, Gucy1b2, Ndrg1, Dusp7, Cndp1, Col4a5, Arf4, Tmed2, Higd2a, Txn1,
Tagln2, LOC120101643, Pts, Tnfsf12, Itm2c, Rps20, Cpeb4, Ppp4r3a, Kcna2, Slc6a18, Dusp8, Ppp3r1, Anxa1, Ranbp9, Hmox1, Slc2a5, Cldn3, Folr1, Hsd17b10, Hif1a, Picalm, Tmem252, Rbp1, Hspe1, Hnrnpm,
Cxcl16, Ahcy, Hprt1, Rps10, Irf1, Kti12, Per1, Eif5, Glul, Ripk4, Aifm1, Slco1a8, Klf9, Dnaja2, Acta2, Nifk, Iah1, Tsku, RGD1561181, Ube2b, Cops4, Yrdc, Rpsa, Dapk1, Gpm6a,
Minpp1, Slc7a9, Pgap6, Inhbe, Ppp2cb, Akt2, Dpp4, Rps15, Lsm5, Adamts1, Gss, Ythdf3, Nedd4l, Trak2, Atp6v0e2, Tacr1, Tgoln2, Auh, Emc3, Decr1, Chka, Dek, Eci3, Csrp1, Arfgap3,
Gatm, Wapl, Pah, Ugdh, Cmpk1, Nptxr, Uqcrc2, Aadat, Gclc, Crem, Gsta2, Cfl1, Etnk1, Banf1, Sec23b, Cltc, Pawr, Gadd45a, Eif4a1, H1f0, G0s2, Uso1, Tmem223, Tnfrsf12a, Cltrn,
Igfbp3, Foxa3, Depp1, Ifrd1, Resf1, Cubn, Trak1, Mgp, Tsc22d1, Cdk20, Acaa2, Hrg, Prph, Rbis, Hmga2, Ubl3, Klf6, Mpc1, Acsl4, Atp5mc2, Ets2, Ltap1, Selenow, Pnrc1, Nit2,
C1qc, Sptbn1, Papss1, Rnf139, Pklr, Ghdc, Suclg1, Cbfb, Sod2, Cxcl12, Gdi2, Adss2, Cfap20, Slc22a18, Fbp1, Tpt1, C5h1orf210, Hadhb, Acadvl, Pef1, Stmn1, Tgif1, Aldh6a1, Ren, Tgm2,
Gstm1, Cib1, Epb41l5, Atg12, Mrpl32, Cp, Zfp354a, Tomm20, Tbce, Cmbl, Hdac6, Hmgb1, Zfp36, Cox7b, Snx2, Vps51, Nherf1, Sorbs1, Fkbp5, Atp5mf, Ece1, Ifngr1, Fmo3, Snx5, Zfp638,
Map2k5, Mmp2, Odc1, Rps11, Shmt2, Ehhadh, C1qb, Atf3, Ccl20, Ran, Tff3, Pabir1, Adora3, Rab5if, Tagln, Col6a1, Cyp4a8, Glb1, Cstb, Popdc2, Srxn1, Mrps5, Churc1, Srsf11, Hspa8,
Psmd2, Gdf15

Down-regulated or lower (273):
Psma4, Entpd4, Osgin1, Mbd3, Ppp3ca, Rere, Bend5, Xylb, Tmem204, Tmlhe, Maf1, Lmbrd1, Slc19a1, Prdx2, Hexa, Fuom, Eif4g2, Ip6k1, Sgta, Mgst1, Ndufb11, Pgk1, Abhd17c, Echs1, Rps3a,
Srrm2, Tns1, Ak3, Plekha6, S100a16, Swi5, Sostdc1, Cox5a, Mdh1, Tacstd2, Atrnl1, Vdac2, Psmg1, Crat, Bag1, Immt, Atp5f1c, Sptlc1, Echdc1, Atp6v1c2, Fn3k, C13h1orf115, Clp1, Dhrs11, Dynll2,
Anapc5, Cd63, Agtrap, Ibsp, Rps6, Espn, Thnsl2, Commd8, Ptgds, Mcrip2, Armc10, Krt7, Thap3, Pkig, Anpep, Dnajc9, Rack1, Anp32e, Ctdsp1, Ssr2, Grn, Cops6, Pmm2, Atp5po, Larp4b,
Plau, Lias, Ndufb10, Araf, Wfdc2, Glyr1, Pdia3, Cxxc5, Gstt3, Guk1, Zfand6, Ndufa5, Bckdhb, Txnip, Plpp3, Slc17a5, Cdc42, Anp32a, Rtl8a, Mgat3, Bckdk, Sat2, Dhrs1, Nudt14, Rps17,
Ctbp1, Pbld1, Tsen34, Cggbp1, Uap1l1, Slc4a4, Ndufb7, Rpl10a, Micos10, Atp5mc3, Sod1, Umod, Cnot2, Dpys, Mal2, Inmt, Pccb, Cotl1, Manba, C1qbp, Ldhb, PTHR1, Akr1b1, Atp5f1d, Epcam,
Wbp2, Pgm2, Mtarc2, Igfbp5, Rpl12, Tubb5, Hao2, Lrpap1, Rnf10, Sparc, Smpd1, Sert1, Mrpl28, Kmt5a, Nme2, Bri3, Ubxn6, Lamp1, Wls, Adprs, Fhl2, Rhot1, Mavs, Lad1, Plcg1,
Ldhd, Lrp2, Atp5pb, S100a4, Defb1, Clpx, Mxd4, Nr2f2, G6pc1, Atp6v1h, Sdf4, Eef1b2, Cul3, Apoo, Gc, Ddx24, Usp3, Skap2, Xpo7, Nomo1, Pgcka1, Hbs1l, Cdipt, C13h1orf116, Galnt11,
Ddit4l, Cbx6, Acy1, C18h18orf32, Fahd1, Bkgd, Comt, Slc3a1, Hsbp1, Fxyd2, Maf, Abca2, Cnpy3, Rps19, Tcea3, Upb1, Kmt2b, Coa5, Mrpl11, Mrps12, Ankmy2, Tmem176a, Ldha, Arl2bp, Abhd14b,
Lamtor1, Psat1, Dis3l, Pacc1, Spp1, Trim28, Slc25a10, Dcxr, Dpp7, Nudt16l1, Mrfap1, Smad5, G3bp2, Ldhal1, Ccdc47, Src, Slc31a2, Mrps33, Slc7a12, Dst, Lhpp, Tmem147, Rpl6, Echdc2, Chd8,
Prkg2, Snw1, Cd74, Pyroxd2, Pmvk, Ggh, Slc37a4, Nf1, Hmgn1, Ppp1r1a, Psme1, Pttg1ip, Zfx, Esd, Sar1b, Dalrd3, Hebp1, Slc35b3, Pgam1, Nisch, Kctd6, Ube2z, Fbxw5, Arpin, Mrps35,
Ces1c, Coprs, Cisd1, Tmpo, Dnpep, Mrps16, Calb1, Btbd1, Sf3b2, Ca2, Akr1a1, Rnpep, Mpnd, Haao, Xylt1, Ndufs7, Gpha2, Cpne3, Ndufb5, Sdhb, Nit1, Gyg1, Mrpl30

Gene set: Lisinopril-2000 mg/kg in CMC-Rat-Kidney-5d
